Organism: Homo sapiens
Source: Harmonizome dataset CMAP Signatures of Differentially Expressed Genes for Small Molecules
Set type: small molecule perturbation
Association: gene-small molecule associations by differential expression of gene following small molecule perturbation
Measurement: gene expression by microarray

Increased expression (97):
ABHD18 ACTA1 ALK AQP3 ATF7IP ATP10B BCL11A BHMT2 BLK BRINP2 BTNL2 C11orf16 CACNA1H CALB1 CALB2 CAMK2B CCR5 CFDP1 CFLAR CLGN CNKSR2 CTBP2 CTIF CXCR6 DNALI1
DPF1 DTX2 DYRK3 EDA EDN1 EGR2 FLT3 FRS3 FZD5 GAD1 GINS4 GNL3L GOLGA4 GRM8 GUSBP3 GYPB HES2 HOXB5 ICOSLG IGL KALRN KIR2DS1 LRRFIP1 MALL MAPK7
MBD2 MED18 MMP13 MS4A1 MT3 NACA2 NCR1 NUP88 OGA OR10H3 PAK4 PCDHB12 PCOLCE POFUT1 POU3F2 PSMB2 PTCRA R3HDM1 RALGPS2 REL RGS12 RGS4 RNGTT RUNX1 SAYSD1
SBNO1 SECTM1 SLC10A1 SLC12A8 SLC35G2 SNX29 SOX21 SP140L SPEG STAC STUM SYT2 TAOK2 TDRD12 TEP1 TMEM63A TMT1A TNS1 TPP1 USP22 YY2 ZNF652

Decreased expression (98):
ACSL5 ACTL8 AMPD1 AP1S1 ARC ARHGAP4 ASIC3 BARX2 BCL2A1 C11orf21 CAMK4 CCDC71 CDH18 CDHR2 CHML CILP CLDN1 CLEC4E CNGB3 CNTFR CPB2 CYP2B7P DCBLD2 DLK2 DNAJA4
DNMT3A DSPP ERN2 FBXW4P1 FRAS1 FSCN3 GBP2 GNAZ GPRC5D GSTT4 H1-4 HAMP HCAR3 HEY2 HMOX1 HPX HSPB6 IFT70A ITGA3 KANSL1L KCNIP1 KEL LEFTY1 LHX1 LHX3
LY86 MADCAM1 MOB3B MX1 NALF1 NPTX1 NPY4R OCA2 ONECUT1 ONECUT2 OR12D2 P2RY1 PADI1 PLA2G2A PLCXD1 PLSCR4 POLH POPDC3 PREX2 PTPRM REM1 RFXAP RNPEPL1 RORC RPS4Y1
SCN10A SDC3 SELENOP SIGLEC15 SIX1 SPAG4 SPRY1 SPTA1 STARD3 TAF1 TAOK1 TAS2R4 TEX14 TFF2 THAP9 TRPC5 TRPM2 TTC4 UCHL1 WNT10B ZNF197 ZNF230 ZNF484

Gene list: L-methionine sulfoximine-4151
